Gene list: certolizumab pegol homo sapiens gpl570 gse33585 chdir
Species: Homo sapiens
Database: Enrichr library Drug Perturbations from GEO 2014
Study: GSE33585
Set type: genes differentially expressed after treatment with a drug or compound
Resource: http://www.ncbi.nlm.nih.gov/geo/

Up-regulated or higher (209):
ABHD11, ABHD6, ACAD11, ADAMTSL4, AGGF1, AJAP1, ALDH1A3, ANKH, ANKRD12, ANKRD13D, ANKRD18A, AP3D1, APCDD1, ASPM, ATAD2, ATG16L2, ATG7, B4GALNT3, BCL2L11, CADM1, CAHM, CBFA2T2, CCDC88A, CCND1, CDC14B,
CEP350, CHD9, CINP, CIRBP, CSAD, CTSF, CYCS, CYP1B1, DBF4B, DCAF16, DCAKD, DDR2, DIPK1B, DNAJC7, DZIP3, EIF4G1, ELAC1, ERGIC1, ERN1, EVL, EXOSC1, FBXO21, FGF17, FITM2, FLG2,
FYRD1, GABRB3, GALT, GDF1, GGA1, GLG1, GMDS, HES6, HNRNPU, HPD, HPGD, ID1, IGHG1, ILF3, IQGAP1, JMJD1C, JPH2, KATNBL1, KIR2DL5B, KLF13, KPNA3, KRAS, KRT18, KRT19, KRT23,
KRT8, KRTCAP2, LIMA1, LIMS3, LINC00342, LOC100131564, LOC100134445, LOC100505918, LOC100506302, LOC100510649, LOC283663, LOC285084, LOC339260, LOC440944, LOC643837, LOC644613, LOC645513, LOC727820, LOC728844, LYST, MALAT1, MBP, MECOM, MGA, MGAT5B,
MIR17HG, MIR21, MISFA, MSH5, MYO6, NACA, NAPSB, NBR2, NEAT1, NFIC, NFRKB, NMT2, NMU, NR2F2, NSD3, NSF, NSMCE4A, NUP160, OSBPL3, OSBPL8, OTUD4, OXCT2, PAX1, PAXBP1, PCP4L1,
PDPK1, PHOSPHO1, PLS3, PODXL2, PPP1R12B, PRPF38B, PRSS3P2, PTPRC, PTPRT, RAD52, RAE1, RBM25, RBM26, RBP1, RC3H2, RHOBTB3, RNPC3, RPL10, RPL17, RPL37, RPL37A, RPS15, RSF1, RSRP1, RUFY2,
RUNX2, RUSC1-AS1, SCAF11, SCIN, SCYL2, SEC22C, SEPTIN10, SFXN3, SLC25A36, SLC2A3, SLC38A9, SMC3, SNHG12, SNORA68, SOWAHC, SOX9, SP3, SPEN, SPIN3, SRRM2, SRRT, SRSF5, SRSF7, STC2, STEAP2,
STK16, STK4, STX4, SWINGN, SYCP1, SYK, TCF25, THRAP3, TMEM106B, TNFRSF10A, TOP1, TPGS1, TPM2, TRAF4, TRIM4, TRIR, TTC14, TTC3, UBE2D4, UBN1, UBXN4, URB1-DT, WDR38, ZEB1-AS1, ZFP668,
ZMAT3, ZNF223, ZNF276, ZNF397, ZNF493, ZNF672, ZNF780B, ZNF805, ZNF83

Down-regulated or lower (236):
HMGA1, FTL, TRPV6, CPEB2, RREB1, NRP2, TGFBR2, FEM1A, ERC1, B4GALT3, SDK1, DKK3, CABYR, ADGRF3, PDE4D, EME1, KCNE3, AFAP1L1, TRAPPC11, LOC100288123, LOC100507376, ADAM22, LINC02381, WNT1, ZBTB7A,
TK2, CNOT1, CEPT1, TMEFF2, IDUA, THOC7, UBAP1L, TRPC4, LINC00589, MFAP5, TWF1, LOC100129427, RPS10, GLP1R, SLC22A7, ARID1A, KRAS, ARHGAP24, SSBP3, STMN4, TAT, RPS19, EXD2, TMPRSS15, PPIE,
SPI1, MRPS15, PLXDC2, VCAN, ASNS, CMTM3, PDPK1, HNRNPH1, ABCB1, CA4, ARHGDIA, SLC30A1, HSP90B1, CLYBL, DNHD1, FHL5, FLJ38576, MFGE8, MIXL1, LOC100507572, SPATA12, SIPA1L1, ART1, MYL2, KMT2D,
SARS1, TNRC6B, RAD18, CLLU1, BCLAF3, THADA, GATD1, TDH, H2AJ, ZNF343, CBR3-AS1, MET, FRYL, ST18, INKA2, SDAD1, POM121L8P, NEB, RGS11, FAM76B, MAF, AMER1, CTSLP8, NRDE2, FLT3LG,
RPLP2, NECTIN2, CAPZA1, DNAJC21, CD96, TNNI3K, ZNF19, CD226, CNOT4, KLF17P1, TSHZ2, CERS3, OMP, ARMC12, REXO6P, KDM4B, PRICKLE1, CLMP, KCTD15, LOC100507266, HDAC9, TNS1, IMMT, LOC494150, TASOR,
BMS1P1, CDK1, SLC6A19, MAZ, KCNJ2, TENM1, PLPP1, PTPN11, DDI2, KIAA0509, ADGRG2, LOC100505633, EIF5B, CD74, PKM, MAGEC2, WBP2, DENR, ZNF709, FCGR3B, AMPH, PGK1, ZNF252P, SPTBN1, IGF2BP2,
TIFA, EIF2AK3, LOC729970, LOC100505921, HCAR3, MYO10, KMT2A, TBC1D22B, STK17A, ATG2B, SLC26A8, REXO1, CYP3A5, PM20D2, INHBC, SAMD4B, SYT1, FRRS1L, CASP2, FABP3, CXorf58, TESC, MYO15A, FKBP1A, FKBP14,
POGLUT1, TBL1Y, HBQ1A, ZNF687, ATP6V0E1, APBB1IP, MYH3, LOC401321, MIR9-1HG, TRO, MYNN, SUMO2, MTMR7, TMEM70, LMCD1, PCDHA1, TRGV5, ARHGAP31, ITSN2, STEAP4, ZNF33A, KDELR1, SIGLEC6, RPL27A, NIPA1,
LEO1, SMARCD1, EPB41, REPIN1, ZNF506, MLLT3, KLF9, PDXDC1, MGC12916, LOC285422, AKIRIN2, DORIP1, HNMT, RHD, DAAM1, TTTY7, CLIP2, CCNE1, UMOD, PNN, RPL23AP42, DGKE, ZNF626, IFIH1, PRRC2C,
ZC3H18, RPL38, PCMTD1, GALNT15, ARHGAP22, MAP3K13, SEPTIN6, SMARCA2, LOC100505876, IDI2-AS1, ST8SIA3
